Organism: Mus musculus
Source: Enrichr library RummaGEO DrugPerturbations 2025
Set type: genes differentially expressed after treatment with a drug or compound
Resource: https://rummageo.com/

Up-regulated or higher (313):
Gngt2, Arid3a, Slc30a3, Srgap2, Hecw2, Ptpre, Prdx4, Limd2, Creb3l3, F2r, Pnma8b, Itgal, Etv6, Prpf38b, Kdm6a, Smg6, Rtl1, Dock4, Odr4, Ccnd1, Nlrc3, Kidins220, Tor3a, Sez6l2, Zic3,
Rac2, Rbm43, Ctbs, Allc, Sri, Sh3gl3, Fam180a, Coch, Ppig, Adrb1, Rin2, Fmn2, Samd9l, Dennd4a, Trim36, Tmem184c, Plxna4, Ikzf1, Lgals9, Ccn4, Pibf1, Gcfc2, Fmod, Spon1, Armh2,
Trerf1, Blvrb, Stat2, Arl8a, Dner, Serinc4, Cnn2, Chn2, Serp1, Rap1b, Cd79b, Eif3a, Stap1, Ppp1r9b, Gpx7, Katnal1, Fmnl3, Ctbp2, Apaf1, Tpr, Lrrc55, Runx3, Fgd2, Ccdc125, Abhd8,
Adamts16, Arid3b, Cd276, Snx1, Uap1l1, Msn, Ms4a15, Slc17a9, Prxl2c, Hgf, Myoz2, Misp, Odf1, Bin2, Ribc2, FCGR1A, Btla, Hexb, B4galt2, Stambpl1, Rogdi, Zhx1, Ccl2, Acan, Marco,
Cyria, Epb41l3, Kctd12, Nicol1, Pck2, Ube2l6, Rit2, Capn6, Milr1, Mpp1, Bcl2l11, Ctsk, Nbl1, Spin4, Pth1r, Eif2ak2, Fyb1, Ncr1, Fermt3, Fam20a, Nap1l2, Ppic, Ngb, Kcnt1, Gpr137b,
Sesn3, Stk32c, Antxr1, Ptpn6, S1pr2, Tnrc6a, Dock10, Atp6v0d1, Sema3a, Lst1, FTL, Cyrib, Dock11, Gab3, Mmp14, Col16a1, Irak4, Aif1, Grk3, Vav1, Prox1, Mkx, Dhx58, Git1, Mex3b,
Dok3, Rspo1, Manba, Cfap95, Slc27a2, CCL21, Pik3cg, Rab43, Slamf9, Coro1b, Prkcb, Lat2, Pfn1, Tnnc1, Arhgef7, Iglon5, Glb1l, Lhx8, Tmsb4x, Tmem63c, Twist1, BOD1L1, Lgals1, Parp12, Gmnn,
Arhgap15, Greb1l, Tmem47, Twist2, Phactr1, Fam89b, Ch25h, Lacc1, Agtr2, Magee1, Dpysl4, Gria3, Runx1t1, Triobp, Bst2, Gzmk, Cd72, Igf2bp2, Dmrtb1, Nin, Gatm, Xaf1, Eomes, Cdh11, Cpz,
Slc30a5, Ntm, Kirrel3, Pianp, KIAA0825, Hmox1, Elmo1, Cfap251, Tbc1d16, Igf2bp1, Tmsb10, Armc9, Dnttip2, Tmem132c, Mmp11, Lgals8, Dap, Sec31a, Srgap3, Amdhd2, Lpxn, Zmat1, Gas2, Tmem26, Fam13b,
Ap1s2, Gmpr2, Gpx8, Gpnmb, Chpf, Zcwpw1, Tpcn2, Htra1, Clip2, Cyba, Prickle1, Kcnk12, Tll2, Sla, Thbs2, Flt4, Sh3bgrl, Impact, Prelid3a, Bhlhe22, Ntpcr, Ccdc88a, Fbxo25, Rftn2, Gpr18,
Septin7, Crabp1, Atp8b4, Ebi3, Zdhhc24, Slc25a45, Irf7, Rspo4, Adar, Myo16, Tmem181a, Tceal3, Slc25a32, Necap1, Cryba2, Rp2, Aldh18a1, Tab2, Snx4, Cep250, Slc13a3, Cyfip1, Hck, Armc2, Cep112,
Raver2, Nbeal1, Akap10, Duox2, Tnfsf18, HLA-DOA, Snai1, Inpp5j, Nkain3, Spic, Efhd2, Rtp4, Mpo, Ifit2, Hs3st2, Plxdc1, Ccbe1, Fez1, Aldh1l2, Washc4, Arrb2, Sh3bgrl3, Pheta2, Etnk1, Klhl4,
Rragc, Mtus2, Arhgap4, Slc35a5, Klc4, Armc7, Kera, Rab39a, Snx2, Lrrc15, Havcr2, Scrn1, Sema3d

Down-regulated or lower (363):
Ano9, Cttnbp2, Frat1, Dgat1, Egln1, Epcam, Prss22, Slc39a8, Nprl2, Pthlh, Ndufab1, Hdac4, Rrp9, Tmem108, Ptges2, Tm2d3, Slc5a11, Smim45, Tgif1, Cidea, Chtop, Il17f, Mims2, Elovl6, Arl15,
Mfsd6, Ripk2, Acaa1a, Gsg1l, Klhl21, Hsd17b12, Chd7, Etv3l, Pttg1, Fa2h, Fam174c, Shisa2, Def8, Kti12, Wwp2, Tst, Insig1, Cfap69, Mgst1, Spcs1, Far2, Rmdn3, Atl2, Tead4, Cntn2,
Fzd7, Rpia, Lpo, Tmem238, Pdss1, Tff1, Frey1, Dld, Soat1, Ube3d, L2hgdh, Lgr6, Slc27a4, Shroom3, Cfap107, Insig2, Bcl2l15, Mnmip1, Gas2l1, Lgr4, Fam81b, Ca5a, Tmem97, Dhrs7, Slc6a14,
Mpc2, Esrra, Nhej1, Phlda1, Coq6, Sgk1, Msmo1, Metap1, Orm1, Fam161b, Dsg4, Dhcr24, Acox2, Rab11fip4, Arf6, Atp8a2, Acer2, C2cd2, Ttc39b, Acoxl, Bckdha, Glrx5, Tex264, Rhbdf1, Rin1,
Hibadh, Dao, Dalrd3, Slc9a6, Hoxb7, Hacd2, Agmat, Smox, Gpc4, Prickle2, Sema3e, RNASE2, Sdc4, Rhou, Tfam, Sox9, Dnajb2, OR7C2, Sh3tc2, Slc9a3, Pkp2, Rasl10a, Mospd1, Piwil2, Etv3,
Rdh13, Mmgt1, Rtn4ip1, Ptprk, Pex6, Tmem269, Acot6, Snap91, Bzw2, Trappc4, Susd2, Eif2b4, Cby3, Ermp1, Rhbdf2, Mocs2, Cisd1, Bmp2, Tmbim1, Pcdh1, Alcam, Lpar3, Egr2, Itgb8, Uros,
Gstk1, Reep5, Cers4, Zc3h12a, Rangrf, Ociad2, Icos, Grpel2, Tfpt, Srms, Tmem107, Acss2, Efnb2, Noa1, Abcc3, Tec, Pradc1, Scp2, Hacd3, Secisbp2l, Aadacl3, Fam167a, Coq4, Irf2bpl, Uqcrfs1,
Echdc1, Tmem9b, Paox, Awat1, Chi3l1, Ankrd31, Nt5e, Msantd3, Aspscr1, Gck, Alad, Wdr93, Ptch1, Ephx4, Sms, Lmtk2, Ndufs3, Lhpp, Galnt14, Osbpl3, Fitm2, Pdzk1, Mrs2, Cnih4, Mrpl38,
Folr1, Acp6, Cyp51, Nudt17, Tnfrsf4, Pgrmc2, Cldn3, Lpcat3, Egr4, Echs1, Tmem109, Tmem19, Lif, Plbd1, Crhr1, Nudt19, Afdn, Tlcd4, Pank1, Liph, Mafk, Foxc1, Pcsk4, Zscan18, Cyb561,
Cebpb, Map9, Awat2, Panx3, Ccdc27, Coxfa4, Hmgcr, Col9a1, Rdh10, Xbp1, Chchd3, Pgs1, Tmem254, Pex3, Egr1, Oxct1, Micall2, Atp4a, Spink6, Bscl2, Clstn3, Coq8b, Chrnb2, Gskip, Tmem70,
Hpdl, Mri1, Card14, Best2, Adgrg1, Rcc1l, Adgrl2, Ufsp1, Dmac2, Mgll, Tlcd2, Kank1, Rdh11, Elovl5, Klhdc8b, Itgae, Slco3a1, Sphk2, Dio1, Styk1, Dennd2b, Tecr, Lap3, Endod1, Mccc2,
Lgi2, Slc7a6, Pxmp4, Atp13a5, Mpdu1, Reep6, Swsap1, Mboat7, Duoxa1, Elovl3, Tmem45b, Cldn12, Sh2d3c, Lias, Crip2, Tpd52l1, Pak1ip1, Rasal1, Cacnb4, Ndufaf6, Pex11g, Glt1d1, Eya2, Mc5r, Pex16,
Pex11a, Pex19, Palmd, Tcaf2, Cecr2, Acsl5, Ldhb, Adgra3, Acacb, Ntf5, Lratd2, Mrpl55, Sinhcaf, Aqp9, Smim13, Ccdc116, Sstr1, Tekt2, Fam3d, Mrpl42, Entpd5, Tnfrsf12a, Acbd6, Spryd4, Atp12a,
Trub2, Upb1, Utp20, Adam18, Fchsd1, Sun2, Adgrg6, Pnpla5, Shf, Ikzf3, Zfp365, Slc39a11, Mcc, A4gnt, Foxe1, Pdhb, Pex14, Fastk, Elf5, Rarres1, Ptn, Mid1ip1, Afg1l, Tmem229a, Map1lc3a,
Timmdc1, Panx1, Abhd3, Shb, Me1, Dhcr7, Rce1, Eppk1, Aldh3a1, Slc1a1, Prr5, Ado, Prss12

Gene set: GSE204832 0 V 1 IMIQUIMOD MOUSE
Study: GSE204832
